# ZNF580

Organism: Homo sapiens
Source: CM4AI KOLF21J CRISPRi Gene Perturbation Atlas, Harmonizome

Up-regulated genes (212):
PLA2G4E, ROPN1, OR9H1, SECTM1, AMOT, FOXR1, BHMT2, FAM13B, C7, ERAP2, XIRP1, MT1X, ASB4, TRIM10, PARD6B, PLIN4, GIMAP8, TMEM132E, APOBEC4, FAM81B, SLC13A1, C8orf48, PIAS2, TASP1, GOT1L1,
SPP2, DYTN, CCDC57, B3GNT6, S100G, OSR1, P3H3, FOXA2, TSPAN19, XKR3, SLC26A9, TRPM5, FGD2, PTH2, LMAN1L, LAMB4, CLPSL1, CSTA, ZNF438, RNF13, ANKRD36, TEX53, SPRING1, WNT2B, HMX1,
TMPRSS6, MS4A3, ZNF79, DEFB106B, CCDC8, ACY3, FNBP1L, CEMP1, ARHGAP32, SMLR1, SPINT4, AP1AR, TMEM271, LYPLAL1, TP53BP2, TBX1, THRA, OR2AT4, TBPL2, LRRC43, CTXN3, IL12A, SLC22A10, LRRC15, PHOSPHO1,
SST, TCAF2, PVRIG, TRPM8, CLXN, OR7D2, GRM6, STAU2, CHAD, SLC9C1, ZBED8L, FOXL1, PDE11A, GJA9, DPH6, SERPINA11, IL26, LRRC25, CRACDL, NCF1, BUB1B-PAK6, CCDC170, ADIPOQ, OCEL1, ACOT4,
MEOX1, SERINC4, LOC102724877, MAGEA3, CD8B, ABCD3, RAPGEF6, ARID3C, CYP4B1, BTNL8, FBLIM1, AHCYL1, CGB3, VTCN1, CLEC2A, PATE1, H2AC21, OR2L2, HPR, BRPF3, UBE2L6, ATP2C2, CYP7A1, UBXN1, PPP1R3G,
KCNJ5, POC5, HRCT1, BDKRB1, EMX1, SLC35G5, CHP1, LOC122526780, DRD5, CHIT1, YBX3, CASQ2, MLN, NEUROD1, CD79A, CELF1, SMCP, OR52N5, RCCD1, CXCR6, MUC17, EXOC1L, SLC26A1, KLF17, PRSS33,
ZFAND6, MTFR2, THAP9, UCN, H2BC1, AQP7, ZAR1, LILRA5, ASB5, GGN, MAGEB2, CFAP107, OR4N2, ZNF568, LGALS7, SLC26A4, UROC1, OLIG3, COX8C, EOMES, NPFF, MTBP, AOC1, TAF1, RLIM,
TAS2R13, CALM3, AMIGO1, SPAG8, URAD, LOC124900467, MAGEC3, DKK1, CDK2AP1, CCDC166, PRPH, ZNF207, TNFRSF13B, MDFIC2, OOSP1, TMCO5A, NANOS2, CFC1, UCP2, ZCCHC12, FOXS1, TMEM132C, SLC12A3, WDR64, PSAPL1,
CGB7, SPTA1, TAOK2, APOH, BOC, C2CD4A, DRC7, GSC2, LRRC32, KLHL10, NPIPA8, CLEC18B
